Gene set: LJP006 SKBR3 24H-sirolimus-0.12
Species: Homo sapiens
Database: Enrichr library LINCS L1000 Chem Pert
Set type: genes differentially expressed after treatment with a drug or compound
Resource: https://clue.io/

Up-regulated or higher (40):
- NDRG1 (N-myc downstream regulated 1)
- ID2 (inhibitor of DNA binding 2)
- PERP (p53 apoptosis effector related to PMP22)
- KDM3A (lysine demethylase 3A)
- PLA2G2A (phospholipase A2 group IIA)
- ZNF185 (zinc finger protein 185 with LIM domain)
- MVP (major vault protein)
- LPCAT1 (lysophosphatidylcholine acyltransferase 1)
- CD99 (CD99 molecule (Xg blood group))
- RBPMS (RNA binding protein, mRNA processing factor)
- DDX42 (DEAD-box helicase 42)
- CLDN3 (claudin 3)
- PLAAT3 (phospholipase A and acyltransferase 3)
- ABCC3 (ATP binding cassette subfamily C member 3)
- DPYSL2 (dihydropyrimidinase like 2)
- LOC100272216
- MYO6 (myosin VI)
- CEACAM6 (CEA cell adhesion molecule 6)
- OPTN (optineurin)
- ABCC5 (ATP binding cassette subfamily C member 5)
- GRB7 (growth factor receptor bound protein 7)
- RAB11FIP1 (RAB11 family interacting protein 1)
- TRIOBP (TRIO and F-actin binding protein)
- ITGB5 (integrin subunit beta 5)
- ID4 (inhibitor of DNA binding 4)
- ATP9A (ATPase phospholipid transporting 9A)
- TRAF5 (TNF receptor associated factor 5)
- PMEPA1 (prostate transmembrane protein, androgen induced 1)
- MAFF (MAF bZIP transcription factor F)
- WSB1 (WD repeat and SOCS box containing 1)
- GPRC5A (G protein-coupled receptor class C group 5 member A)
- AGR2 (anterior gradient 2, protein disulphide isomerase family member)
- VAMP8 (vesicle associated membrane protein 8)
- CD55 (CD55 molecule (Cromer blood group))
- TM4SF1 (transmembrane 4 L six family member 1)
- AMIGO2 (adhesion molecule with Ig like domain 2)
- ELF3 (E74 like ETS transcription factor 3)
- ACTA2 (actin alpha 2, smooth muscle)
- HOPX (HOP homeobox)
- RPS11 (ribosomal protein S11)

Down-regulated or lower (44):
- ABAT (4-aminobutyrate aminotransferase)
- ACAT2 (acetyl-CoA acetyltransferase 2)
- AGT (angiotensinogen)
- AZGP1 (alpha-2-glycoprotein 1, zinc-binding)
- BEX1 (brain expressed X-linked 1)
- C3 (complement C3)
- CA2 (carbonic anhydrase 2)
- CCDC86 (coiled-coil domain containing 86)
- CSRP2 (cysteine and glycine rich protein 2)
- CXCL13 (C-X-C motif chemokine ligand 13)
- CXCL14 (C-X-C motif chemokine ligand 14)
- CXCL9 (C-X-C motif chemokine ligand 9)
- DLK1 (delta like non-canonical Notch ligand 1)
- DNAJA3 (DnaJ heat shock protein family (Hsp40) member A3)
- FGFR3 (fibroblast growth factor receptor 3)
- FKBP1B (FKBP prolyl isomerase 1B)
- GATM (glycine amidinotransferase)
- GJA1 (gap junction protein alpha 1)
- GNAI1 (G protein subunit alpha i1)
- GPC3 (glypican 3)
- GRIA2 (glutamate ionotropic receptor AMPA type subunit 2)
- HIGD1A (HIG1 hypoxia inducible domain family member 1A)
- HMGCS2 (3-hydroxy-3-methylglutaryl-CoA synthase 2)
- IGL (immunoglobulin lambda locus)
- IL1RN (interleukin 1 receptor antagonist)
- KRT14 (keratin 14)
- KRT17 (keratin 17)
- KRT23 (keratin 23)
- LMO4 (LIM domain only 4)
- LTF (lactotransferrin)
- MAPKAPK5 (MAPK activated protein kinase 5)
- MS4A3 (membrane spanning 4-domains A3)
- MYBPC1 (myosin binding protein C1)
- NIBAN1 (niban apoptosis regulator 1)
- PAH (phenylalanine hydroxylase)
- PEG10 (paternally expressed 10)
- PFN2 (profilin 2)
- PHGDH (phosphoglycerate dehydrogenase)
- PMM2 (phosphomannomutase 2)
- PRPS1 (phosphoribosyl pyrophosphate synthetase 1)
- SERPINA1 (serpin family A member 1)
- SERPINA6 (serpin family A member 6)
- SLC4A4 (solute carrier family 4 member 4)
- SORD (sorbitol dehydrogenase)
